# thapsigargin-7100

Organism: Homo sapiens
Source: Harmonizome dataset CMAP Signatures of Differentially Expressed Genes for Small Molecules
Set type: small molecule perturbation
Association: gene-small molecule associations by differential expression of gene following small molecule perturbation
Measurement: gene expression by microarray

Increased expression (99):
- HRK (harakiri, BCL2 interacting protein)
- LDLR (low density lipoprotein receptor)
- TMED2 (transmembrane p24 trafficking protein 2)
- MGAT2 (alpha-1,6-mannosyl-glycoprotein 2-beta-N-acetylglucosaminyltransferase)
- SLC26A2 (solute carrier family 26 member 2)
- SLC7A11 (solute carrier family 7 member 11)
- SEC24D (SEC24 homolog D, COPII component)
- TULP3 (TUB like protein 3)
- YIPF5 (Yip1 domain family member 5)
- CD55 (CD55 molecule (Cromer blood group))
- EIF2AK3 (eukaryotic translation initiation factor 2 alpha kinase 3)
- DNAJB9 (DnaJ heat shock protein family (Hsp40) member B9)
- TRIM2 (tripartite motif containing 2)
- PGM3 (phosphoglucomutase 3)
- MTUS2 (microtubule associated scaffold protein 2)
- HMGCS1 (3-hydroxy-3-methylglutaryl-CoA synthase 1)
- BORCS6 (BLOC-1 related complex subunit 6)
- INHBE (inhibin subunit beta E)
- AMOTL2 (angiomotin like 2)
- HSP90B1 (heat shock protein 90 beta family member 1)
- B4GALT4 (beta-1,4-galactosyltransferase 4)
- NUPR1 (nuclear protein 1, transcriptional regulator)
- STIP1 (stress induced phosphoprotein 1)
- ZNF165 (zinc finger protein 165)
- ARFGAP3 (ARF GTPase activating protein 3)
- CDC6 (cell division cycle 6)
- SDF2L1 (stromal cell derived factor 2 like 1)
- TXNIP (thioredoxin interacting protein)
- FLJ42627 (uncharacterized LOC645644)
- MANF (mesencephalic astrocyte derived neurotrophic factor)
- GTPBP2 (GTP binding protein 2)
- NFIL3 (nuclear factor, interleukin 3 regulated)
- TMEM39A (transmembrane protein 39A)
- RNFT1 (ring finger protein, transmembrane 1)
- SSR3 (signal sequence receptor subunit 3)
- RCAN1 (regulator of calcineurin 1)
- VEGFA (vascular endothelial growth factor A)
- MIR22HG (MIR22 host gene)
- MAP1B (microtubule associated protein 1B)
- THBD (thrombomodulin)
- WARS1 (tryptophanyl-tRNA synthetase 1)
- SNAPC3 (small nuclear RNA activating complex polypeptide 3)
- GLRX (glutaredoxin)
- SLC1A4 (solute carrier family 1 member 4)
- TSPYL2 (TSPY like 2)
- TES (testin LIM domain protein)
- PJA2 (praja ring finger ubiquitin ligase 2)
- CLGN (calmegin)
- PPP1R15A (protein phosphatase 1 regulatory subunit 15A)
- ULBP2 (UL16 binding protein 2)
- CRK (CRK proto-oncogene, adaptor protein)
- IL6ST (interleukin 6 cytokine family signal transducer)
- CEBPG (CCAAT enhancer binding protein gamma)
- AREG (amphiregulin)
- ZSCAN12 (zinc finger and SCAN domain containing 12)
- ARTN (artemin)
- PRNP (prion protein (Kanno blood group))
- BHLHE40 (basic helix-loop-helix family member e40)
- DERL2 (derlin 2)
- RNASE4 (ribonuclease A family member 4)
- ATF3 (activating transcription factor 3)
- CDV3 (CDV3 homolog)
- FNDC3B (fibronectin type III domain containing 3B)
- HYOU1 (hypoxia up-regulated 1)
- PMAIP1 (phorbol-12-myristate-13-acetate-induced protein 1)
- GOSR2 (golgi SNAP receptor complex member 2)
- FKBP14 (FKBP prolyl isomerase 14)
- GADD45A (growth arrest and DNA damage inducible alpha)
- HERPUD1 (homocysteine inducible ER protein with ubiquitin like domain 1)
- HSPA13 (heat shock protein family A (Hsp70) member 13)
- KIF5C (kinesin family member 5C)
- DDIT3 (DNA damage inducible transcript 3)
- KIAA0513 (KIAA0513)
- ZW10 (zw10 kinetochore protein)
- PRSS16 (serine protease 16)
- CBX4 (chromobox 4)
- MBNL2 (muscleblind like splicing regulator 2)
- ARMCX2 (armadillo repeat containing X-linked 2)
- ING1 (inhibitor of growth family member 1)
- WIPI1 (WD repeat domain, phosphoinositide interacting 1)
- EAF2 (ELL associated factor 2)
- LZTFL1 (leucine zipper transcription factor like 1)
- LRIF1 (ligand dependent nuclear receptor interacting factor 1)
- MIS12 (MIS12 kinetochore complex component)
- GADD45B (growth arrest and DNA damage inducible beta)
- GFPT1 (glutamine--fructose-6-phosphate transaminase 1)
- FICD (FIC domain protein adenylyltransferase)
- ASNS (asparagine synthetase (glutamine-hydrolyzing))
- SEL1L (SEL1L adaptor subunit of SYVN1 ubiquitin ligase)
- ANG (angiogenin)
- DDIT4 (DNA damage inducible transcript 4)
- RHOQ (ras homolog family member Q)
- FUT3 (fucosyltransferase 3 (Lewis blood group))
- ISG20 (interferon stimulated exonuclease gene 20)
- CAMTA2 (calmodulin binding transcription activator 2)
- EDEM3 (ER degradation enhancing alpha-mannosidase like protein 3)
- CHAC1 (ChaC glutathione specific gamma-glutamylcyclotransferase 1)
- POLR3C (RNA polymerase III subunit C)
- TPR (translocated promoter region, nuclear basket protein)

Decreased expression (99):
GMIP SLC8B1 MAFB HSPA2 TICAM1 ARHGEF16 HS1BP3 KIAA0894 PNPLA6 TMUB2 CA2 NKAIN1 LZTS3 OGFRL1 MCM3AP-AS1 ZC3H3 MISP BCORL1 RHPN1-AS1 FAM30A FHOD1 IGSF3 DNAJA1 B4GALT5 PLA2G15
WDR76 ADGRA3 SLC6A14 ITGA5 BDH2 RBL1 CEMIP2 FA2H SALL2 NDRG4 CCNE1 VWA1 C1orf115 DENND1A C9orf40 KBTBD4 NECTIN2 LGR4 ECHDC2 PCDHA6 RNF38 PPP1R3C HSPA1A ABCA3 CBX6
WDCP ECHDC3 IRX5 CHST10 RIC8B DOLK A4GALT CABYR MMP3 ARB2A EGLN1 DNAJC22 FAM111A LOC730101 POP1 CROT ERCC6L PCDHB3 TNFAIP8 COX6B1 ADCY6 BMP4 PLCB3 GCHFR B3GNT1
TRAF5 ACYP1 PLIN3 PEX11A NECTIN3 RPL23AP32 SLC61A1 PIGZ IP6K2 DIPK1A SREK1IP1 MLLT11 KCNS3 SPANXC RALGDS MAST3 PHLDA3 LRFN4 RHOB POMT2 IGFBP6 LRRC20 PLCXD1 ZNF85
